Organism: Mus musculus
Source: Enrichr library Gene Perturbations from GEO
Set type: genes differentially expressed after knockdown, knockout, mutation or overexpression of the named gene
Resource: http://www.ncbi.nlm.nih.gov/geo/

Up-regulated or higher (358):
1700001G17Rik, 1700061N14Rik, 1700082C02Rik, 1810044D09Rik, 2810455D13Rik, 3930402G23Rik, 4930413F20Rik, 4930453J04Rik, 4930480K02Rik, 4930500H12Rik, 4930519N06Rik, 4931432E15Rik, 4933433M23Rik, 5430434N17Rik, 5530601H04Rik, 5730410E19RIK, 5830448L01Rik, 6030442H21Rik, 6230424C14Rik, 6430706D22Rik, 9230112J17Rik, A130006I12Rik, AA511254, AA589418, Abhd11,
Abhd18, Ahsg, AI661323, Alg9, Alox8, Anapc4, Aox1, Ap2s1, Apbb1, Arl8b, Armc10, Asxl3, Atp5f1d, Atp5mj, Atp6v0c, Atp6v1e1, Atraid, AU015536, Aven, B930068K11Rik, BC030500, BC048609, Bcl2l10, Bcl3, Bcl9,
Brms1l, C030040A22Rik, C2cd3, C3, C79240, C8g, Capn5, Capn7, Cass4, Ccser2, Cct7, Ccz1, Cd83, Cdc5l, Cdh11, Cdh7, Cdr2, Celsr1, Cenpu, Cep135, Cep57, Chchd3, Chgb, Chrm4, Col4a1,
Cops8, Cpsf1, Crb3, Crhr1, Crybb1, Csrp1, Cstf2t, Cyb5r4, Cyp2e1, Cyp4f18, D2Ertd623e, D3Ertd547e, D3Ertd711e, D8Ertd738e, D930002L09Rik, Daglb, Dctn5, Dgat2, Dnajb11, Dpep1, Dvl1, Dynlrb1, E330034G19Rik, E530011L22Rik, Eif2b1,
Eif3d, Eif4g2, Elapor1, Eln, Elovl5, Emc6, Emilin1, Entpd5, Eri3, Etfb, Etv3, Exoc3l2, Ezr, Fabp6, Fam236c, Fat4, Fbn1, Fbxl6, Fhl2, Fkbp3, Fkbp4, Foxa1, Foxn1, Fpgs, Fryl,
Gapdhs, Gars1, Gdap2, Gja1, Gjb3, Glb1, Gm10330, Gm10421, Gm11783, Gm15234, Gm15527, Gm16630, Gm17227, GM19558, GM20323, Gm2164, Gm2629, Gm36723, Gnpnat1, Golga5, Gp1bb, Gpn3, Gpr34, Gpx7, Grin3b,
Gripap1, Gsg1, Gstt2, Gys2, Gzma, H4c2, Hal, Haus6, Hdac3, Hddc2, Hdhd5, Hgs, Hmgb3, Hspbp1, Htr1b, Iars2, Ifi27, Il17rd, Il4i1b, Ino80, Irak2, Irs4, Isoc2b, Itgb2, Jade3,
Jarid2, Kcnn4, Kif12, Kit, Klrb1b, Kplce, Lao1, Laptm4a, Leprotl1, Lgals12, Lmo7, LOC100135765, LOC381765, Lrrc4, Ltb4r2, Ly6h, Lyl1, Fez1, Magoh, Map2k1, Mapk15, Mcm4, Med31, Mfsd11, Miip,
Mindy2, Mip, Mir9-2hg, Mis12, Mkks, Mmachc, Mmut, Mpc1, Ms4a6d, Mtcl1, Nabp2, Nagk, Nags, Nanp, Ncbp3, Ndufa2, Ndufa9, Nefh, Nefl, Nfrkb, Nmur2, Nop2, Notch1, Nr1d2, Nr1h2,
Nr2c2, Ooep, Osbpl1a, Osgep, Pabpc5, Pam16, Parp2, Pask, Pdgfrl, Pdxk, Pdyn, Pfdn5, Phlpp1, Phox2b, Pik3cg, Pof1b, Polr2c, Ppat, Ppil6, Ppme1, Pramel3d, Prkn, Prl8a1, Prm3, Prph,
Prr27, Prss32, Psg23, Pycr3, Rab1b, Rab3b, Rcbtb2, Rev1, Rexo1, Rfwd3, Rhbdd2, Rhog, Ripk4, Rmdn3, Rnf34, Ror1, Ros1, Rpl37rt, Rps16-ps2, Rras2, Rrp1, Rsph3b, Runx1t1, Samd4b, Scarb1,
Sclt1, Sdf2, Sdha, Septin9, Sertad4, Sgce, Sgk1, Siah1b, Sirt3, Slc13a3, Slc16a2, Slc18a3, Slc22a8, Slc23a3, Slc2a4, Slc37a3, Slc9a1, Smco4, Smim11, Smurf1, Snrpa1, Sobp, Spef1l, Spop, Srst,
St3gal3, Stmp1, Strn3, Stxbp4, Sv2a, Svep1, Syt5, Tbcd, Tceanc2, Tcl1b4, Tdrd3, Tectb, Tex16, Tgfbrap1, Tlr7, Tmem38a, Tmem39a, Tmem97, Tmsb4x, Trdv2-2, Trim28, Trip4, Trpm4, Tsen54, Tspan10,
Tstd3, Txndc12, Txnrd2, Tyw1, Ubap2, Ube2r2, Uchl5, Ush1c, Usp29, Usp33, Utp11, Utp15, Utrn, Vamp4, Vcl, Vinac1, Vsig10l, Wrn, Xk, Yap1, Yipf3, Zfp157, Zfp282, Zfp324, Zfp36l1,
Zfp51, Zfp511, Zfp595, Zfp719, Zfp768, Zfp963, Zfp991, Zp1

Down-regulated or lower (242):
1700045I11Rik, 2810404M03Rik, 4632404M16Rik, 4733401D01Rik, 4930545L23Rik, 6030458A19Rik, 9430053O09Rik, A230072C01Rik, A430005L14Rik, A530030E21Rik, A530083I20Rik, A930037O16Rik, AA545190, Aamp, Aco1, Acvr2b, Adam17, Agtpbp1, AI314604, Aldh3a2, Ambp, Ankrd10, Apba3, Aprt, Arl6,
Arnt2, Arrdc2, Asf1b, Aspa, Astx5, Atp9a, Aup1, AW493563, B130052P14Rik, B230219N05Rik, BB086117, BC031181, Bex2, Bin1, Brd2, Btnl10, C130081A10Rik, C1ql2, C1ra, C77805, Ca5a, Calu, Carhsp1, Ccdc97, Ccl5,
Ccl9, Ccnd3, Ccnt2, Cct6b, Cd160, Ces2g, Ces4a, Cfi, Clnkos, Cntln, Cog4, Cpq, Crb1, Ctla2b, D15Ertd154e, D2Ertd112e, Dcaf12l1, Dclre1a, Dctn1, Ddx17, Defb11, Dennd2d, Dhx40, Dnah8, Dnajc4,
Dvl2, Dydc2, Dynap, Dysf, Ebf1, Ednrb, Efcab14, Eif1a, Eif1ad8, Eif2b5, Emc7, Exo1, Exosc4, Fam53a, Fam76a, Fbxl20, Fgf14, Flot2, Fut1, Fzd9, Gabarap, Gabra6, Galnt4, Gas7, Gbp2b,
Ggnbp2, Gltp, Gm12264, Gm14325, Gm2381, Gm4274, Gm7444, GM9306, Gnal, Golga7, Gpa33, Gpm6b, Gpr101, Gstt1, H2-M9, Hmg20b, Hoxa2, Hvcn1, Ift54, Inpp5b, Itprid2, Kcnj10, Kdm4b, Kis2, Klra15,
Klra7, Lcn4, Lilrb4a, Lin37, LOC102635639, Lrif1, Lsm12, Lsm14b, Ltbr, Ltf, Lzts3, Maged1, Manba, Mat1a, Met, Mettl17, Mlst8, Mpi, Mrgprg, Mrps33, Ms4a15, Ms4a4c, Mxra7, Myl12b, Myo1f,
Mzb1, Naa38, Nae1, Necab2, Nefm, Nek7, Nfx1, Nifk, Npdc1, Nup160, Nxnl1, Oaf, Odf2, Or8a1b, Panx3, Paxbp1, Pbdc1, Pdha1, Phactr2, Picalm, Pip5k1bos, Pnkp, Pnpo, Pnrc2, Poldip2,
Polr1a, Polr2a, Polr2m, Ppp1r11, Prdm1, Prdx1, Prkg1, Prnp, Prpsap1, Prr9, Psmb7, Psmc3ip, Pspn, Ptbp2, Ptgdr, Ptpn22, Qprt, Rbck1, Rbpj, Rdh16, Reg2, Rhcg, Riok3, Sag, Rps20,
Rptoros, S100a11, Sack1f, Sem1, Sla, Serpinb1a, Sgms1, Sh2d3c, Shmt2, Slc15a1, Slc23a2, Slc25a3, Slc39a2, Slc61a1, Slc67a2, Smok3a, Snap29, Snord47, Sp7, Ssxb1, Stk10, Stmn2, Surf2, Taf1c, Taf7l2,
Tcf23, Tcl1, Tdg, Tmem14c, Tnpo2, Trmt112, Tuba1b, Uba3, Uchl3, Ucn3, Vstm5, Wdr89, Wfikkn2, Zbtb17, Zcchc2, Zfp185, Zfp219

Gene list: Rag1 KO mouse GSE6858 sample 1240
Study: GSE6858
